Organism: Homo sapiens
Source: Harmonizome dataset LINCS L1000 CMAP Signatures of Differentially Expressed Genes for Small Molecules
Set type: small molecule perturbation
Association: gene-small molecule associations by differential expression of gene following small molecule perturbation
Measurement: gene expression by L1000 assay

Increased expression (91):
- 1060P11.3
- ADAMTS1 (ADAM metallopeptidase with thrombospondin type 1 motif 1)
- ADH1B (alcohol dehydrogenase 1B (class I), beta polypeptide)
- AQP1 (aquaporin 1 (Colton blood group))
- ARID4B (AT-rich interaction domain 4B)
- ATP1B1 (ATPase Na+/K+ transporting subunit beta 1)
- BACH1 (BTB domain and CNC homolog 1)
- BNC2 (basonuclin zinc finger protein 2)
- CAV1 (caveolin 1)
- CD99 (CD99 molecule (Xg blood group))
- CFB (complement factor B)
- CLEC2B (C-type lectin domain family 2 member B)
- CLEC5A (C-type lectin domain containing 5A)
- CLIC4 (CLIC family member 4)
- COL14A1 (collagen type XIV alpha 1 chain)
- CPD (carboxypeptidase D)
- CREM (cAMP responsive element modulator)
- CTSS (cathepsin S)
- CXADR (CXADR cell adhesion molecule)
- CXCL10 (C-X-C motif chemokine ligand 10)
- CXCL8 (C-X-C motif chemokine ligand 8)
- DCN (decorin)
- DDR1 (discoidin domain receptor tyrosine kinase 1)
- DSP (desmoplakin)
- DUSP4 (dual specificity phosphatase 4)
- DUSP6 (dual specificity phosphatase 6)
- EFHD1 (EF-hand domain family member D1)
- FASN (fatty acid synthase)
- G0S2 (G0/G1 switch 2)
- GATA3 (GATA binding protein 3)
- GPNMB (glycoprotein nmb)
- GPR183 (G protein-coupled receptor 183)
- GREM1 (gremlin 1, DAN family BMP antagonist)
- GSTA1 (glutathione S-transferase alpha 1)
- H2AC6 (H2A clustered histone 6)
- HBP1 (HMG-box transcription factor 1)
- HLA-B (major histocompatibility complex, class I, B)
- HLA-C (major histocompatibility complex, class I, C)
- HLA-F (major histocompatibility complex, class I, F)
- HLA-G (major histocompatibility complex, class I, G)
- HMGCR (3-hydroxy-3-methylglutaryl-CoA reductase)
- HPSE (heparanase)
- ICAM1 (intercellular adhesion molecule 1)
- IER3 (immediate early response 3)
- IGF1R (insulin like growth factor 1 receptor)
- IGFBP5 (insulin like growth factor binding protein 5)
- IGL (immunoglobulin lambda locus)
- INHBA (inhibin subunit beta A)
- INSIG1 (insulin induced gene 1)
- KDM3A (lysine demethylase 3A)
- KDM5B (lysine demethylase 5B)
- KLF6 (KLF transcription factor 6)
- LDOC1 (LDOC1 regulator of NFKB signaling)
- LGALS8 (galectin 8)
- LUM (lumican)
- MFAP2 (microfibril associated protein 2)
- MXI1 (MAX interactor 1, dimerization protein)
- NAMPT (nicotinamide phosphoribosyltransferase)
- NFKBIA (NFKB inhibitor alpha)
- OLFML2A (olfactomedin like 2A)
- PBX3 (PBX homeobox 3)
- PDE4B (phosphodiesterase 4B)
- PDGFRL (platelet derived growth factor receptor like)
- PNRC1 (proline rich nuclear receptor coactivator 1)
- PRTN3 (proteinase 3)
- RAB11FIP1 (RAB11 family interacting protein 1)
- RAD23B (RAD23 nucleotide excision repair protein B)
- RPP38 (ribonuclease P/MRP subunit p38)
- S100A9 (S100 calcium binding protein A9)
- SERPINB2 (serpin family B member 2)
- SIK3 (SIK family kinase 3)
- SNRK (SNF related kinase)
- SOD2 (superoxide dismutase 2)
- SOX4 (SRY-box transcription factor 4)
- STAM (signal transducing adaptor molecule)
- TACSTD2 (tumor associated calcium signal transducer 2)
- TGFBR3 (transforming growth factor beta receptor 3)
- THBS2 (thrombospondin 2)
- TIPARP (TCDD inducible poly(ADP-ribose) polymerase)
- TMPRSS3 (transmembrane serine protease 3)
- TNFAIP3 (TNF alpha induced protein 3)
- TXNIP (thioredoxin interacting protein)
- UBE2H (ubiquitin conjugating enzyme E2 H)
- UCHL1 (ubiquitin C-terminal hydrolase L1)
- VCAN (versican)
- VGLL1 (vestigial like family member 1)
- VTCN1 (V-set domain containing T cell activation inhibitor 1)
- XIST (X inactive specific transcript)
- ZBTB35 (zinc finger and BTB domain containing 35)
- ZNF331 (zinc finger protein 331)
- ZNF451 (zinc finger protein 451)

Decreased expression (70):
ABCC3 PRKACB DDX3Y RXYLT1 PLA1A UBE2G2 MSLN MRPL57 LBR SLC7A11 PDGFA CEACAM5 HSPA8 EZH2 POLB PEX11A ABHD2 SLC27A2 EPS15 PLAT TBP LSM6 SYT17 SLC15A2 PRR7
TMPRSS2 ADARB1 PYGB BRCA1 SLC38A6 TARDBP PARP2 ARMCX6 SEL1L3 LY75 FANCL MPZL1 TFRC RFC4 MGLL EXOSC8 PDS5A CD58 HSPH1 SLC33A1 C2CD5 HMGCS2 APPBP2 SAMD4A MID1
AKAP11 NFATC2IP METTL3 AQP3 ADCY1 SEH1L KDM5D ACTC1 IL17RB TXLNA TIMM9 ZMYM2 NACC2 UFM1 CEBPA MAT2A GTF3A TLCD3A GLIPR1 LUC7L3

Set: BRD-K78431006_HY-50878_MCF7_6.0_h_10.0_um
